CPC014 PC3 24H-ac-1121-10.0
Homo sapiens, Enrichr library LINCS L1000 Chem Pert

Set type: genes differentially expressed after treatment with a drug or compound
Resource: https://clue.io/

Up-regulated or higher (90):
- ABCA1 (ATP binding cassette subfamily A member 1)
- ADH5 (alcohol dehydrogenase 5 (class III), chi polypeptide)
- AK2 (adenylate kinase 2)
- ALDH1L1 (aldehyde dehydrogenase 1 family member L1)
- ANKRA2 (ankyrin repeat family A member 2)
- AP1S1 (adaptor related protein complex 1 subunit sigma 1)
- APBB1 (amyloid beta precursor protein binding family B member 1)
- APOE (apolipoprotein E)
- ATXN10 (ataxin 10)
- ATXN2L (ataxin 2 like)
- C2CD5 (C2 calcium dependent domain containing 5)
- CA3 (carbonic anhydrase 3)
- CACNG5 (calcium voltage-gated channel auxiliary subunit gamma 5)
- CAPRIN1 (cell cycle associated protein 1)
- CD93 (CD93 molecule)
- CFAP68 (cilia and flagella associated protein 68)
- CLCNKB (chloride voltage-gated channel Kb)
- CLIP1 (CAP-Gly domain containing linker protein 1)
- COX7C (cytochrome c oxidase subunit 7C)
- CPD (carboxypeptidase D)
- CYP2W1 (cytochrome P450 family 2 subfamily W member 1)
- CYP51A1 (cytochrome P450 family 51 subfamily A member 1)
- DNMT1 (DNA methyltransferase 1)
- DPF2 (double PHD fingers 2)
- DYNC1LI2 (dynein cytoplasmic 1 light intermediate chain 2)
- EHD2 (EH domain containing 2)
- EIF3A (eukaryotic translation initiation factor 3 subunit A)
- ENTREP3 (endosomal transmembrane epsin interactor 3)
- GRIK1 (glutamate ionotropic receptor kainate type subunit 1)
- HTR5A (5-hydroxytryptamine receptor 5A)
- IDH3B (isocitrate dehydrogenase (NAD(+)) 3 non-catalytic subunit beta)
- IGKC (immunoglobulin kappa constant)
- INTS9 (integrator complex subunit 9)
- ITGB1BP1 (integrin subunit beta 1 binding protein 1)
- KDM4A (lysine demethylase 4A)
- L1CAM (L1 cell adhesion molecule)
- LAMP2 (lysosome associated membrane protein 2)
- LMO4 (LIM domain only 4)
- LY75 (lymphocyte antigen 75)
- MLEC (malectin)
- NEU2 (neuraminidase 2)
- NPAS2 (neuronal PAS domain protein 2)
- NPEPL1 (aminopeptidase like 1)
- NPHP4 (nephrocystin 4)
- NR4A1 (nuclear receptor subfamily 4 group A member 1)
- NRXN2 (neurexin 2)
- PAX4 (paired box 4)
- PIGF (phosphatidylinositol glycan anchor biosynthesis class F)
- PKLR (pyruvate kinase L/R)
- PLCE1 (phospholipase C epsilon 1)
- PLSCR2 (phospholipid scramblase 2)
- PPP1R14B (protein phosphatase 1 regulatory inhibitor subunit 14B)
- PRAMEF11 (PRAME family member 11)
- PRPF18 (pre-mRNA processing factor 18)
- PRR14 (proline rich 14)
- PRX (periaxin)
- PWP1 (PWP1 homolog, endonuclein)
- RASGRP2 (RAS guanyl releasing protein 2)
- REEP4 (receptor accessory protein 4)
- RFX1 (regulatory factor X1)
- RNASEH2A (ribonuclease H2 subunit A)
- RPA1 (replication protein A1)
- RPL18 (ribosomal protein L18)
- RREB1 (ras responsive element binding protein 1)
- SERPINA6 (serpin family A member 6)
- SIGLEC8 (sialic acid binding Ig like lectin 8)
- SLC29A1 (solute carrier family 29 member 1 (Augustine blood group))
- SMC1A (structural maintenance of chromosomes 1A)
- SMNDC1 (survival motor neuron domain containing 1)
- SPDL1 (spindle apparatus coiled-coil protein 1)
- SPICE1 (spindle and centriole associated protein 1)
- SRCAP (Snf2 related CREBBP activator protein)
- SULT1E1 (sulfotransferase family 1E member 1)
- SYNRG (synergin gamma)
- TAF6 (TATA-box binding protein associated factor 6)
- TALDO1 (transaldolase 1)
- TANC2 (tetratricopeptide repeat, ankyrin repeat and coiled-coil containing 2)
- TAPBPL (TAP binding protein like)
- TBC1D1 (TBC1 domain family member 1)
- TLE6 (TLE family member 6, subcortical maternal complex member)
- TNFAIP8 (TNF alpha induced protein 8)
- UBAP2L (ubiquitin associated protein 2 like)
- UBQLN2 (ubiquilin 2)
- ULK2 (unc-51 like autophagy activating kinase 2)
- WFDC8 (WAP four-disulfide core domain 8)
- WNT7A (Wnt family member 7A)
- WSB1 (WD repeat and SOCS box containing 1)
- WSB2 (WD repeat and SOCS box containing 2)
- ZBTB24 (zinc finger and BTB domain containing 24)
- ZNF407 (zinc finger protein 407)

Down-regulated or lower (80):
- ABCC3 (ATP binding cassette subfamily C member 3)
- ABCD1 (ATP binding cassette subfamily D member 1)
- ACTB (actin beta)
- ADCY2 (adenylate cyclase 2)
- ADGRB3 (adhesion G protein-coupled receptor B3)
- ADSS2 (adenylosuccinate synthase 2)
- AMD1 (adenosylmethionine decarboxylase 1)
- ANKRD27 (ankyrin repeat domain 27)
- ANKRD36BP2 (ankyrin repeat domain 36B pseudogene 2)
- ARFIP2 (ARF interacting protein 2)
- ARHGAP15 (Rho GTPase activating protein 15)
- ARIH2 (ariadne RBR E3 ubiquitin protein ligase 2)
- ASB1 (ankyrin repeat and SOCS box containing 1)
- ATP5MJ (ATP synthase membrane subunit j)
- ATP6V1D (ATPase H+ transporting V1 subunit D)
- ATXN7L1 (ataxin 7 like 1)
- BABAM2 (BRISC and BRCA1 A complex member 2)
- BCLAF1 (BCL2 associated transcription factor 1)
- BID (BH3 interacting domain death agonist)
- BMP7 (bone morphogenetic protein 7)
- BRD4 (bromodomain containing 4)
- BTC (betacellulin)
- BTN3A1 (butyrophilin subfamily 3 member A1)
- C2CD2 (C2 calcium dependent domain containing 2)
- CACNB1 (calcium voltage-gated channel auxiliary subunit beta 1)
- CALM1 (calmodulin 1)
- CCL18 (C-C motif chemokine ligand 18)
- CD47 (CD47 molecule)
- CD84 (CD84 molecule)
- CD86 (CD86 molecule)
- CEP135 (centrosomal protein 135)
- CEP83 (centrosomal protein 83)
- CES3 (carboxylesterase 3)
- CFLAR (CASP8 and FADD like apoptosis regulator)
- CHIC2 (cysteine rich hydrophobic domain 2)
- COG7 (component of oligomeric golgi complex 7)
- CSTF1 (cleavage stimulation factor subunit 1)
- DDX19A (DEAD-box helicase 19A)
- DEGS1 (delta 4-desaturase, sphingolipid 1)
- DUSP3 (dual specificity phosphatase 3)
- EIF3H (eukaryotic translation initiation factor 3 subunit H)
- ELF5 (E74 like ETS transcription factor 5)
- EMC9 (ER membrane protein complex subunit 9)
- ESS2 (ess-2 spliceosome associated protein)
- ETS2 (ETS proto-oncogene 2, transcription factor)
- EVA1B (eva-1 homolog B)
- FAM215A (family with sequence similarity 215 member A)
- FBXW4P1 (F-box and WD repeat domain containing 4 pseudogene 1)
- FERMT2 (FERM domain containing kindlin 2)
- FMO2 (flavin containing dimethylaniline monoxygenase 2)
- FRMD4B (FERM domain containing 4B)
- FXR1 (FMR1 autosomal homolog 1)
- FXYD6 (FXYD domain containing ion transport regulator 6)
- GABPB1-IT1 (GABPB1 intronic transcript)
- GFI1B (growth factor independent 1B transcriptional repressor)
- GMIP (GEM interacting protein)
- GNPDA1 (glucosamine-6-phosphate deaminase 1)
- GOLGB1 (golgin B1)
- GRK3 (G protein-coupled receptor kinase 3)
- GTF2H4 (general transcription factor IIH subunit 4)
- HNRNPH2 (heterogeneous nuclear ribonucleoprotein H2)
- HROB (homologous recombination factor with OB-fold)
- IFNA2 (interferon alpha 2)
- KIFBP (kinesin family binding protein)
- LSR (lipolysis stimulated lipoprotein receptor)
- MYL9 (myosin light chain 9)
- NTRK2 (neurotrophic receptor tyrosine kinase 2)
- NUP133 (nucleoporin 133)
- OXCT1 (3-oxoacid CoA-transferase 1)
- PSME2 (proteasome activator subunit 2)
- QTMAN (queuosine-tRNA mannosyltransferase)
- RETREG2 (reticulophagy regulator family member 2)
- RMC1 (regulator of MON1-CCZ1)
- RPN1 (ribophorin I)
- STAT5B (signal transducer and activator of transcription 5B)
- TFDP1 (transcription factor Dp-1)
- TGFBR2 (transforming growth factor beta receptor 2)
- TIMM17B (translocase of inner mitochondrial membrane 17B)
- ZC2HC1C (zinc finger C2HC-type containing 1C)
- ZDHHC6 (zDHHC palmitoyltransferase 6)
